LCP1
Homo sapiens, Harmonizome dataset LINCS L1000 CMAP CRISPR Knockout Consensus Signatures

lymphocyte cytosolic protein 1 (L-plastin). Plastins are a family of actin-binding proteins that are conserved throughout eukaryote evolution and expressed in most tissues of higher eukaryotes. In humans, two ubiquitous plastin isoforms (L and T) have been identified. Plastin 1 (otherwise known as Fimbrin) is a third distinct plastin isoform which is specifically expressed at high levels in the small intestine. The L isoform is expressed only in hemopoietic cell lineages, while the T isoform has been found in all other normal cells of solid tissues that have replicative potential (fibroblasts, endothelial cells, epithelial cells, melanocytes, etc.). However, L-plastin has been found in many types of malignant human cells of non-hemopoietic origin suggesting that its expression is induced accompanying tumorigenesis in solid tissues. [provided by RefSeq, Jul 2008] (NCBI Entrez Gene Database, 3936)

Link: https://ncbi.nlm.nih.gov/gene/3936
Set type: gene perturbation
Association: gene-gene associations by differential expression of gene A following perturbation of gene B
Measurement: gene expression by L1000 assay

Increased expression (250):
PEG3, TIMM22, LCP1, CRABP1, ATF3, BTG3, CLIC5, SELENOP, DOK5, AREG, ADM, CA2, PCK1, MCL1, SLC26A3, ID3, PSMD10, CGA, CD36, RGCC, CXCL14, RBM34, EVI2A, IFI27, KLF6,
THBS2, ENPP1, CA4, KRT20, LYPLA1, PITX3, C11orf58, DNAJA3, F2RL1, HIGD1A, MAT2B, EFHD1, ARMCX3, MARCKS, TMEM50B, MAB21L2, NEDD9, TM4SF1, COL3A1, MMP1, TMEM165, PSMA1, NDUFB5, COMMD10, GAS1,
SKIC8, COMP, TNNT1, LYRM4, RCN2, RNASE1, AK4, COL5A2, LGALS4, SKP1, SNRPG, PEX2, ASS1, H2AC6, SNAI2, PIGP, TNFAIP6, ARPC5, DMAC2L, MRPL19, LRRC17, CKS2, COL10A1, TSPAN3, HSPD1,
CLCA1, PADI2, NEK7, EXOC5, LXN, MS4A12, PCDH17, SERPINH1, PPA1, COX7A2, SGCE, DUSP11, UBE2B, RAB21, PDCD10, UQCRC2, MCUR1, GARRE1, C1QA, HOPX, ACTA2, POSTN, CGRRF1, ZG16, ITM2A,
SPON1, PCLAF, HINT1, CKS1B, EGLN3, MOB4, CXCL10, GPRC5A, HEY1, MED28, KRT17, LMBRD1, SPARCL1, EDN1, TMEM14A, NUP37, FAM162A, KRT23, DCTN6, COPS4, PLK1, GJA1, NAB1, CEACAM7, GRAMD2B,
ATP6V1C1, GGH, CHMP2B, TGFB3, TSG101, MRPS33, LAMTOR3, DENND1B, LEPROT, REEP5, NXT2, PSMA7, MCTS1, VSIG4, CCN2, CAPZA2, HMGB2, ASPN, GTF2B, HPGDS, LOX, ATP5F1C, MMP12, MMP11, CRYZ,
CNIH1, GBP1, TFRC, CHMP1B, CRYAB, GMFG, BMAL1, TAF9B, CDH17, FTH1, CTSK, MYBPC1, TXNL1, CEL, CCDC90B, ACTR10, CDH11, HILPDA, ELOC, VPS35, CD59, GSTO1, CLDN8, KIFAP3, TMEM126B,
NUDT9, GUCA2A, SCRG1, NUDT21, CNOT7, ADH5, RPP40, CAPRIN1, CARMIL1, GMFB, COMMD3, MIR22HG, GEMIN2, PJA2, SSR1, ACLY, WSB1, MRPL22, CXCL13, TM2D1, SAMSN1, THY1, EIF3M, MEP1A, ACOX1,
RANBP9, MRPL13, PFDN4, ANOS1, ZNHIT3, RAPGEF5, CLNS1A, ALG5, SEH1L, HPRT1, IVNS1ABP, C1QB, BEX4, SST, ARPP19, LAPTM4B, PAM16, DAB2, HNMT, CDYL, COX7A1, LY96, SH3BGR, PDLIM1, AMIGO2,
SELENOF, GPA33, KCNJ2, LSM5, COMMD8, SIRT3, EAPP, GBP2, POLE2, DAZAP2, ELF5, RPS14P3, S100A7, C1orf54, CNIH4, MAFF, JPT1, ATG3, ATP6V1A, MANF, TMT1A, AZIN1, ISLR, ABCG2, NDUFB6

Decreased expression (249):
ACSL1, CXCL1, ALDH2, CRISP3, MLPH, AZGP1, QPCT, CHAC1, LTF, EPHX1, ALDH1A3, TGM2, LCN2, SFRP1, MSMB, SPOCK1, TGFBI, ESR1, S100A11, ACP3, PCP4, NKX3-1, FGG, IPO13, KLK2,
ATP6V0E2, P4HB, WFDC2, APOD, TGFA, ZSWIM8, KLK3, APMAP, TFPI2, MICAL1, DHCR24, CYP1B1, TACSTD2, FLNA, ENO2, DDIT3, HLA-DPA1, POU2AF1, AOX1, CROCCP2, TM7SF2, TCN1, CYP2E1, ARID1A, PIEZO1,
TSPYL5, IRAK1, COCH, GOLGA8A, ALDH3A2, DNM1, NINL, CST3, SORD, CXCL5, ALDH3A1, NBPF10, G6PD, RHOB, METRN, PYGB, LEF1, ADCY1, ADO, NAPA, COL9A2, CTPS1, PILRB, PKD1P1, SVIL,
GPX3, RABEP2, KANK2, LTBP2, PDZK1IP1, GOLM1, SORBS2, CLGN, CTSH, STC1, RNASE2, GSTP1, TNFAIP2, NUCB1, PGD, FASN, TFF1, CDC34, CAPNS1, NPIPA1, KRT15, CXCL6, APBA2, CCL2, LGR5,
ZNF318, SNRNP70, FHOD3, EIF3B, EHD3, IARS2, HMG20B, TRIM28, CD40, MAD1L1, ACADVL, S100A4, SRPX, GDI1, G0S2, GTF3C1, MS4A3, DES, CYTH1, SLC25A1, CYBA, CRYM, SRRT, OS9, INPP5A,
YBX3, ZBTB18, NACC2, INTS1, MYB, ARG1, HGD, NKG7, CEBPA, CCDC86, CHI3L1, PXN, EDRF1, ALDH1A1, ATG4B, AKAP12, CAMP, NEFH, COL6A2, GRIA2, CYP4F3, ERBB3, COL4A5, MCCC2, PDZK1,
ECHDC2, C1R, APLP2, TPD52L1, PRUNE2, NSDHL, FLOT2, SNRNP200, PIN1, HOXC6, RBPMS, CRYBG1, SMARCA4, ACO1, PTCH1, MYO5C, S100A12, SERPINB4, CDK5RAP3, MAP2K2, CSGALNACT1, CHRDL1, GRB14, DGCR8, NCAM1,
ALB, UPF3A, MAPKAPK2, WWOX, ELANE, LRP4, AKAP8L, MAZ, DVL1, TBC1D31, MICALL2, BSCL2, TUBB6, AGR2, PLK2, TACC2, FAAH, RRBP1, GRINA, NIBAN1, KLK11, SLC27A3, SPEN, CSTA, AKT1,
KYNU, LCK, DMPK, CYP2B6, SERPINB3, SLC6A8, HYOU1, OGDH, PLPP3, CD81, LRIG1, TMEM158, LOC283683, FADS1, BCR, TXLNA, ZDHHC11, PRAME, FBXO11, BCL2L1, CHD8, FAM50A, ACTN1, UBR4, ATP13A1,
RERE, MACF1, MICAL3, EFHD2, RNF40, COL18A1, FUCA1, SALL1, ATP6V0D1, CUX2, CA10, TESC, SEC14L2, PARP8, KCND3, FCN1, RNASE3, HP, CCNL2, CIZ1, ABCC5, DEGS1, DDAH1, SMG7
